# rosiglitazone-1071

Organism: Homo sapiens
Source: Harmonizome dataset CMAP Signatures of Differentially Expressed Genes for Small Molecules
Set type: small molecule perturbation
Association: gene-small molecule associations by differential expression of gene following small molecule perturbation
Measurement: gene expression by microarray

Increased expression (100):
- CYP26A1 (cytochrome P450 family 26 subfamily A member 1)
- MAP4K5 (mitogen-activated protein kinase kinase kinase kinase 5)
- NUP210 (nucleoporin 210)
- KLK6 (kallikrein related peptidase 6)
- JUNB (JunB proto-oncogene, AP-1 transcription factor subunit)
- NOC2L (NOC2 like nucleolar associated transcriptional repressor)
- TRAPPC10 (trafficking protein particle complex subunit 10)
- CSNK1G2 (casein kinase 1 gamma 2)
- OXTR (oxytocin receptor)
- SYCP2 (synaptonemal complex protein 2)
- CSNK1E (casein kinase 1 epsilon)
- CDK16 (cyclin dependent kinase 16)
- FARS2 (phenylalanyl-tRNA synthetase 2, mitochondrial)
- GPR19 (G protein-coupled receptor 19)
- ARMH3 (armadillo like helical domain containing 3)
- PSEN2 (presenilin 2)
- TBL3 (transducin beta like 3)
- NDRG4 (NDRG family member 4)
- TCOF1 (treacle ribosome biogenesis factor 1)
- RABGAP1 (RAB GTPase activating protein 1)
- RNF14 (ring finger protein 14)
- TAF15 (TATA-box binding protein associated factor 15)
- TRAF6 (TNF receptor associated factor 6)
- LARS2 (leucyl-tRNA synthetase 2, mitochondrial)
- TOMM40 (translocase of outer mitochondrial membrane 40)
- MRPL17 (mitochondrial ribosomal protein L17)
- MLLT10 (MLLT10 histone lysine methyltransferase DOT1L cofactor)
- RYK (receptor like tyrosine kinase)
- RETREG1 (reticulophagy regulator 1)
- HMOX1 (heme oxygenase 1)
- P3H4 (prolyl 3-hydroxylase family member 4 (inactive))
- CSAD (cysteine sulfinic acid decarboxylase)
- WDHD1 (WD repeat and HMG-box DNA binding protein 1)
- GLYR1 (glyoxylate reductase 1 homolog)
- KLHL36 (kelch like family member 36)
- PTBP3 (polypyrimidine tract binding protein 3)
- PRKAR2A (protein kinase cAMP-dependent type II regulatory subunit alpha)
- VWA8 (von Willebrand factor A domain containing 8)
- PPP3R1 (protein phosphatase 3 regulatory subunit B, alpha)
- S100A4 (S100 calcium binding protein A4)
- RPS2 (ribosomal protein S2)
- RAB5C (RAB5C, member RAS oncogene family)
- WDR46 (WD repeat domain 46)
- CYFIP1 (cytoplasmic FMR1 interacting protein 1)
- ETHE1 (ETHE1 persulfide dioxygenase)
- CEP290 (centrosomal protein 290)
- KRIT1 (KRIT1 ankyrin repeat containing)
- RALGDS (ral guanine nucleotide dissociation stimulator)
- JPT2 (Jupiter microtubule associated homolog 2)
- DOCK9 (dedicator of cytokinesis 9)
- ST3GAL2 (ST3 beta-galactoside alpha-2,3-sialyltransferase 2)
- SPATA2L (spermatogenesis associated 2 like)
- NCKAP1 (NCK associated protein 1)
- CHAF1A (chromatin assembly factor 1 subunit A)
- CNPY3 (canopy FGF signaling regulator 3)
- LAMB1 (laminin subunit beta 1)
- TDRD3 (tudor domain containing 3)
- ARHGAP10 (Rho GTPase activating protein 10)
- SLC4A2 (solute carrier family 4 member 2)
- PRKAR1B (protein kinase cAMP-dependent type I regulatory subunit beta)
- TSKU (tsukushi, small leucine rich proteoglycan)
- TCF3 (transcription factor 3)
- TLE3 (TLE family member 3, transcriptional corepressor)
- SMARCC2 (SWI/SNF related BAF chromatin remodeling complex subunit C2)
- NPM3 (nucleophosmin/nucleoplasmin 3)
- INPP5E (inositol polyphosphate-5-phosphatase E)
- MAP4 (microtubule associated protein 4)
- MAPKAPK2 (MAPK activated protein kinase 2)
- HERC4 (HECT and RLD domain containing E3 ubiquitin protein ligase 4)
- FADS1 (fatty acid desaturase 1)
- POLR2L (RNA polymerase II, I and III subunit L)
- UBQLN4 (ubiquilin 4)
- SRRM2 (serine/arginine repetitive matrix 2)
- NMT1 (N-myristoyltransferase 1)
- SLC2A4RG (SLC2A4 regulator)
- PTPRU (protein tyrosine phosphatase receptor type U)
- BAX (BCL2 associated X, apoptosis regulator)
- SS18 (SS18 subunit of BAF chromatin remodeling complex)
- PTPRF (protein tyrosine phosphatase receptor type F)
- MSH3 (mutS homolog 3)
- RBM3 (RNA binding motif protein 3)
- KDM4A (lysine demethylase 4A)
- KPTN (kaptin, actin binding protein)
- HDAC6 (histone deacetylase 6)
- CEP57 (centrosomal protein 57)
- BNIP3L (BCL2 interacting protein 3 like)
- ZNF592 (zinc finger protein 592)
- TRAPPC12 (trafficking protein particle complex subunit 12)
- NSUN5P2 (NSUN5 pseudogene 2)
- WDR48 (WD repeat domain 48)
- PIP5K1A (phosphatidylinositol-4-phosphate 5-kinase type 1 alpha)
- DUSP4 (dual specificity phosphatase 4)
- CASK (calcium/calmodulin dependent serine protein kinase)
- PYCR1 (pyrroline-5-carboxylate reductase 1)
- APP (amyloid beta precursor protein)
- CHPF2 (chondroitin polymerizing factor 2)
- PXN (paxillin)
- SNAPC3 (small nuclear RNA activating complex polypeptide 3)
- GUSBP3 (GUSB pseudogene 3)
- AGA (aspartylglucosaminidase)

Decreased expression (99):
- ABCC6 (ATP binding cassette subfamily C member 6)
- ABHD4 (abhydrolase domain containing 4, N-acyl phospholipase B)
- ACTR3B (actin related protein 3B)
- ADGRL2 (adhesion G protein-coupled receptor L2)
- AGPAT3 (1-acylglycerol-3-phosphate O-acyltransferase 3)
- ALKBH1 (alkB homolog 1, histone H2A dioxygenase)
- ANKZF1 (ankyrin repeat and zinc finger peptidyl tRNA hydrolase 1)
- ARHGEF3 (Rho guanine nucleotide exchange factor 3)
- ATP7B (ATPase copper transporting beta)
- BBC3 (BCL2 binding component 3)
- C1orf56 (chromosome 1 open reading frame 56)
- C21orf91 (chromosome 21 open reading frame 91)
- CASP3 (caspase 3)
- CCNE1 (cyclin E1)
- CDKN2AIP (CDKN2A interacting protein)
- CENPC (centromere protein C)
- CGREF1 (cell growth regulator with EF-hand domain 1)
- CHCHD7 (coiled-coil-helix-coiled-coil-helix domain containing 7)
- CILK1 (ciliogenesis associated kinase 1)
- CTSC (cathepsin C)
- CTSV (cathepsin V)
- DDRGK1 (DDRGK domain containing 1)
- DECR2 (2,4-dienoyl-CoA reductase 2)
- DRC8 (dynein regulatory complex subunit 8)
- DUS4L (dihydrouridine synthase 4 like)
- DYNC2I1 (dynein 2 intermediate chain 1)
- EPPK1 (epiplakin 1)
- FBRS (fibrosin)
- FGD6 (FYVE, RhoGEF and PH domain containing 6)
- FPGS (folylpolyglutamate synthase)
- FRAT1 (FRAT regulator of Wnt signaling pathway 1)
- GABPA (GA binding protein transcription factor subunit alpha)
- GALT (galactose-1-phosphate uridylyltransferase)
- GFOD1 (Gfo/Idh/MocA-like oxidoreductase domain containing 1)
- GINS3 (GINS complex subunit 3)
- GTPBP2 (GTP binding protein 2)
- HPS6 (HPS6 biogenesis of lysosomal organelles complex 2 subunit 3)
- IRF2 (interferon regulatory factor 2)
- IRF7 (interferon regulatory factor 7)
- KDM5C (lysine demethylase 5C)
- KRT13 (keratin 13)
- LOC202181
- LRCH3 (leucine rich repeats and calponin homology domain containing 3)
- LRIG1 (leucine rich repeats and immunoglobulin like domains 1)
- LRP3 (LDL receptor related protein 3)
- LYPLA2P1 (LYPLA2 pseudogene 1)
- MAP9 (microtubule associated protein 9)
- MINDY3 (MINDY lysine 48 deubiquitinase 3)
- MINPP1 (multiple inositol-polyphosphate phosphatase 1)
- MMD (monocyte to macrophage differentiation associated)
- MPI (mannose phosphate isomerase)
- MTARC1 (mitochondrial amidoxime reducing component 1)
- NAP1L2 (nucleosome assembly protein 1 like 2)
- NUP62CL (nucleoporin 62 C-terminal like)
- PARG (poly(ADP-ribose) glycohydrolase)
- PMP22 (peripheral myelin protein 22)
- PNRC1 (proline rich nuclear receptor coactivator 1)
- POLR3D (RNA polymerase III subunit D)
- PP14571
- RASSF1 (Ras association domain family member 1)
- RNF170 (ring finger protein 170)
- SCML1 (Scm polycomb group protein like 1)
- SCML2 (Scm polycomb group protein like 2)
- SECISBP2L (SECIS binding protein 2 like)
- SIGIRR (single Ig and TIR domain containing)
- SIK1 (salt inducible kinase 1)
- SLC25A40 (solute carrier family 25 member 40)
- SLC38A10 (solute carrier family 38 member 10)
- SMPDL3B (sphingomyelin phosphodiesterase acid like 3B)
- SNAP29 (synaptosome associated protein 29)
- SP1 (Sp1 transcription factor)
- STIMATE (STIM activating enhancer)
- STX5 (syntaxin 5)
- TES (testin LIM domain protein)
- TESK1 (testis associated actin remodelling kinase 1)
- TET3 (tet methylcytosine dioxygenase 3)
- TMA16 (translation machinery associated 16 homolog)
- TMEM183A (transmembrane protein 183A)
- TPRA1 (transmembrane protein adipocyte associated 1)
- TPST2 (tyrosylprotein sulfotransferase 2)
- TRAF5 (TNF receptor associated factor 5)
- TRAPPC11 (trafficking protein particle complex subunit 11)
- TRIM25 (tripartite motif containing 25)
- TRPM4 (transient receptor potential cation channel subfamily M member 4)
- UBIAD1 (UbiA prenyltransferase domain containing 1)
- UGGT2 (UDP-glucose glycoprotein glucosyltransferase 2)
- UNC50 (unc-50 inner nuclear membrane RNA binding protein)
- URM1 (ubiquitin related modifier 1)
- VASP (vasodilator stimulated phosphoprotein)
- WDR44 (WD repeat domain 44)
- ZC3H3 (zinc finger CCCH-type containing 3)
- ZMAT5 (zinc finger matrin-type 5)
- ZMYM3 (zinc finger MYM-type containing 3)
- ZNF32 (zinc finger protein 32)
- ZNF468 (zinc finger protein 468)
- ZNF480 (zinc finger protein 480)
- ZNF675 (zinc finger protein 675)
- ZNF787 (zinc finger protein 787)
- ZNHIT2 (zinc finger HIT-type containing 2)
